SARS-BatSRBD_72Hour_23935999_GSE47962
Homo sapiens, Harmonizome dataset GEO Signatures of Differentially Expressed Genes for Viral Infections

Study: GSE47962
Link: http://www.ncbi.nlm.nih.gov/geo/query/acc.cgi?acc=GSE47962
Set type: virus perturbation
Association: gene-virus associations by differential expression of gene following viral infection
Measurement: gene expression by microarray

Increased expression (300):
STAT2, XAF1, POLR2H, HES1, SDCCAG8, TMEM97, NFS1, HSCB, LAG3, SP110, MCPH1, EMC7, TAF9, MICB, ALG5, RRAGB, DNAJB14, POLR3C, GTPBP10, PARP14, RPL39, CYB5R1, IFI44, CDPF1, HERC6,
ZNF2, MELTF-AS1, B3GNT1, EIF4ENIF1, MIS12, CRB3, ZNF234, SLC25A32, SNPH, PSMB4, IFIH1, TRA2B, GLRX, CHEK2, PNPT1, BTN3A1, SYT17, TLK1, VIPAS39, ASB7, HERC2P2, PHF11, SMYD4, MX1, MAPKAPK5-AS1,
DDX5, NDUFAF7, PSMG1, DDX60L, USP18, TOM1L1, WHAMM, IMP3, FIBCD1, NMT1, PPP1R37, C15orf61, HP1BP3, PPP1R35, IFITM3, ZMYND15, ENTR1, FUOM, MTF2, IL15RA, CSNK1G3, DTX3L, IFI44L, IER2, ZDHHC16,
HSH2D, STX16, TGFBR1, DHX58, NDUFB4, AIMP2, RC3H2, SAMD9L, ZNF329, CLDN17, FASTKD4, CABP7, KRTCAP3, PTCD3, LGALS8-AS1, ZFAND6, CPAP, IZUMO4, COG3, TRIR, APOBEC3G, CTDSPL2, CDK9, TBCC, LIN7B,
COA1, SCO2, PUSL1, LOC729737, SRXN1, H2AZ1, NMRK1, ZNF655, CMC1, TMEM198, GGA3, EXOSC7, LMBR1L, TRMT1, NAPG, LYG1, TOR4A, PGBD2, APOL3, EXOSC4, C19orf18, RBM39, EIF2AK2, ELOVL5, HCN3,
LAT, TERF1, ABCD4, SNHG12, PJA1, PCDH9, HLA-F, ZNF528, IFI6, IFIT1, STYK1, TMEM126A, ARMCX5, ZNF226, LINC00482, CERS5, CBR3-AS1, SHFL, EYA4, ANKRD24, CCNL2, ZMYM5, MPI, TBC1D3F, MR1,
C11ORF48, RWDD2A, ZNHIT6, TOM1L2, POM121, PBX2, LYSMD1, DENND2D, LRRC14, YRDC, OAS2, NUP85, UBXN2B, IFITM2, TLR3, BTN2A1, CTC1, SMAD1, MTHFS, RFX5, DDX60, PRKRA, CACNA2D4, EPB41L4A, HLA-DPA1,
HAUS3, MTFP1, TESMIN, UROS, TPI1, TIMM50, MRPS18C, ISG20, RAB35, INIP, OXNAD1, POLR3D, USP35, AK2, LOXL3, FDFT1, FAM216A, TPRKB, ARL14EP, BRICD5, RPS6KB1, TMEM140, PSME1, GSTA4, HDAC7,
HNRNPH3, ESRP1, DENND4C, RNASET2, HERC5, CFLAR, BSDC1, MAPK1IP1L, RAB5IF, NHLRC3, IRF7, MFSD12, NF1, TMC6, PABPN1, KIFC2, CENPT, TOMM40L, ERO1B, HLA-DRA, DECR2, ZNF207, ANKRA2, HLA-DQB2, GDPD1,
PSMB9, CCT6A2P, EAF2, MBP, ZNF284, ISG15, MCM8, POLG2, STAT1, RPL21, TOR1B, DHODH, NME2P1, NLRC5, BOD1, OAS3, ZNF280D, COA6, MRPL46, SLC25A28, FAM162A, RNF213, HEXIM1, ARVCF, UTP4,
ZNF555, TSPAN17, ABCD1, SHC2, ZNF276, IFIT2, EGR1, SPTBN5, CCDC144A, CBFA2T2, P2RX4, ZBTB9, NOPCHAP1, PPP2R5B, CEP152, GPRASP2, TRIM22, ZNF8, TENT5A, ZCCHC8, TBC1D13, ZNF146, TBC1D10A, IKBKG, THOP1,
RBM4, DUSP23, PARP9, RECQL4, MPDU1, INVS, MMACHC, TMEM208, MRI1, PPP1R15B, CNPY2, HIP1R, ZBED4, MED21, SMG1, BCKDHB, AKR1C3, PDHA1, PMS2P4, ZNF587, PISD, RNF139, PLCH2, DNAJC15, JMY

Decreased expression (300):
CCDC91, TM9SF2, PDCD6IP, DNAJC3-DT, RPL14, MAP7D3, B4GALT5, GFPT1, ACVR1, ACAP2, DOCK1, FBXO11, TMEM131, ROCK1, PSMD1, PSD3, RAB14, USP1, DEPDC1, TUT4, LAPTM4A, RBIS, DYM, YIF1A, ARHGAP5,
SDHAF4, CPSF3, MTPN, BAZ1B, SNX3, GCLM, GMCL1, NAA35, PARP1, C9orf50, ZNF436-AS1, UBXN2A, RAB4A, ZNF230, BANF1, PIP4K2C, MOB1A, CAST, RPL31, SH3D19, ARHGEF3, TFCP2, PPP2R5E, KLHL3, GNG12,
RYBP, GIT2, F2RL3, EMBP1, LEPROTL1, REXO2, SETD3, ATXN10, DENND4A, CERS6, CEP57L1, PPP2CB, VPS4B, STX18, KIF3A, HSPA8, RB1CC1, RO60, WWC1, RNASEK, C5orf15, LINC00665, LINC00525, NSA2, RALBP1,
PFN2, SPRTN, GID8, SETD1B, TOB2, CEP63, CHD7, UBE2G1, SLC36A4, IPO5, DYRK2, HSPD1, PHF13, SNHG32, SCD5, SPAG9, CANX, CAB39, NLRP1, MTIF2, WLS, ST13, NAB1, PDLIM5, RNF11,
SBNO1, PTGES3, CCNK, ZWILCH, CCL15, KRT10, TMED10, TMEM123, TRAPPC11, MMP25, MDFIC, FLVCR1, PLAGL2, ZNF850, LRRC37BP1, CCT8, KRAS, SS18, MAP7D2, CREBL2, CCT6A, PRPF38A, TRMT6, B4GALT7, OSBPL11,
LOC100132167, HNRNPA3, ARPC1A, FAM20B, NFATC1, PICALM, RPAP1, CLOCK, ARB2A, XRCC5, KIF5B, RHOA, ZDHHC5, IGF1R, TMEM218, SUPT16H, NLK, RTN4, TAF3, FUBP3, ASXL2, LOC389831, UACA, SRGAP2C, ATR,
CLIP1, TMEM33, PEX7, LOC646241, ZBED8L, QRICH1, USP9X, TWF1, CBX1, PAWR, BRAF, TCP1, EIF1, MYO6, PARD6B, RAD21, MTAP, MTPAP, CCDC125, DCAF12, YWHAB, CSNK1G1, EPPK1, LOC493754, KDM1A,
FBXL18, RCOR1, SCP2, ZNF397, PTCRA, ZDHHC3, STK4, KPNB1, TOMM20, JMJD1C, PERP, EFTUD2, ZNF611, PHF20, TAX1BP1, TENT2, TXNIP, ARPC5, ZNF79, BTG2, CYP20A1, RPL34, IGIP, EPRS1, HECA,
DNAAF2, DYNC1LI2, ANP32A-IT1, ZBTB41, CSDE1, NMNAT1, CEP97, ARLN, RPA1, TARDBP, TMEM209, PELI1, WBP11, NEBL, HSPB1, SSR2, RBM27, NUP50, PIGV, ZNF605, PRAF2, GNPTAB, NEK1, ARCN1, H3-3A,
CAPRIN1, GNL2, SLC35A5, GTF2A1, STING1, RNF38, GPI, LRRC38, TRPS1, GSN, FZD1, EIF3D, SRRM1, CHMP3, PRRX2, EEF1A1, NBEAL1, TPR, PPP2R2A, EIF3A, WDFY1, TBC1D4, KLHDC10, TRAPPC1, RAB6A,
SLC25A38, KTN1, GUF1, DIXDC1, MFN2, ETF1, PDCD11, GPBP1L1, SGMS1, GATAD1, ZFC3H1, CBX5, EBNA1BP2, PALLD, TGOLN2, BOD1L1, SNAP23, HNRNPK, NDFIP2, FANCI, EXOC5, UBL4B, PAK2, GCC1, GNMT,
PDZD8, SGK3, NPTN, HTRA1, CAPZB, LEMD3, IQGAP1, OSBP, OPCML, PDRG1, CTNND1, PLAA, TP53BP2, BCOR, FBXW7, ELK4, MACF1, CKAP5, EPM2AIP1, ENTPD4, EXOC1, JAK1, PTGR1, SPPL2A, IL34
